Gene list: LJP005 MDAMB231 24H-pelitinib-10
Species: Homo sapiens
Database: Enrichr library LINCS L1000 Chem Pert
Set type: genes differentially expressed after treatment with a drug or compound
Resource: https://clue.io/

Up-regulated or higher (96):
AARS1 ABHD4 ADA ADM ASNS ATP6V1C1 ATP6V1E1 C1orf115 CALML4 CBS CCL18 CD163 CD1E CHORDC1 CKS2 CXCL2 CXCL5 DAPK1 DDIT3 DNAJB1 DNMT3B ENO2 EPHX1 FADS1 FDFT1
FTH1 GNPDA1 GPER1 GPNMB H2AC6 H2BC12 H2BC12L H2BC5 HCAR3 HMGCR HMGCS1 HMOX1 HOXC6 HS1BP3 HSPA1A HSPA6 HSPA8 HSPH1 HTATIP2 IFI30 IL1R2 INSIG1 ITM2A JMJD6 KDELR3
KIF14 KRT17 LAMP2 MAFB MAGEA1 MAGEA12 MAGEA6 MCOLN1 MICB MSMO1 NEU1 NPL NUDT9 P4HA2 PDZK1IP1 PELI1 PI3 PIR PPP1R15A PSPC1 PSRC1 PYCR1 QPRT RAB29 RAD9A
RGS1 RGS2 RNF167 RRAGD SC5D SCD SDCBP SERPINH1 SLC2A3 SLC3A2 SLC7A7 SLC7A8 SMCO4 SQLE SQSTM1 TPP1 TRPM4 TSC22D3 UAP1L1 WBP2 ZNF232

Down-regulated or lower (121):
- ACSL5 (acyl-CoA synthetase long chain family member 5)
- ADIRF (adipogenesis regulatory factor)
- ADRB2 (adrenoceptor beta 2)
- AHR (aryl hydrocarbon receptor)
- AKR7A2 (aldo-keto reductase family 7 member A2)
- AMIGO2 (adhesion molecule with Ig like domain 2)
- APLP2 (amyloid beta precursor like protein 2)
- APMAP (adipocyte plasma membrane associated protein)
- AREG (amphiregulin)
- ASPH (aspartate beta-hydroxylase)
- ATP1B1 (ATPase Na+/K+ transporting subunit beta 1)
- AXL (AXL receptor tyrosine kinase)
- B4GALT5 (beta-1,4-galactosyltransferase 5)
- BCHE (butyrylcholinesterase)
- BTG1 (BTG anti-proliferation factor 1)
- C3 (complement C3)
- CALD1 (caldesmon 1)
- CALM1 (calmodulin 1)
- CCN2 (cellular communication network factor 2)
- CCND1 (cyclin D1)
- CD59 (CD59 molecule (CD59 blood group))
- CD99 (CD99 molecule (Xg blood group))
- CDK1 (cyclin dependent kinase 1)
- CHSY1 (chondroitin sulfate synthase 1)
- CIRBP (cold inducible RNA binding protein)
- CKAP4 (cytoskeleton associated protein 4)
- CKLF (chemokine like factor)
- CNN3 (calponin 3)
- COL13A1 (collagen type XIII alpha 1 chain)
- CST7 (cystatin F)
- DKK1 (dickkopf Wnt signaling pathway inhibitor 1)
- DLC1 (DLC1 Rho GTPase activating protein)
- DPYSL2 (dihydropyrimidinase like 2)
- DST (dystonin)
- DUSP4 (dual specificity phosphatase 4)
- DUSP6 (dual specificity phosphatase 6)
- EFHD2 (EF-hand domain family member D2)
- ELK3 (ETS transcription factor ELK3)
- EMP1 (epithelial membrane protein 1)
- ERLIN1 (ER lipid raft associated 1)
- ETV1 (ETS variant transcription factor 1)
- FABP4 (fatty acid binding protein 4)
- FABP7 (fatty acid binding protein 7)
- FAT1 (FAT atypical cadherin 1)
- FLNB (filamin B)
- GALNT1 (polypeptide N-acetylgalactosaminyltransferase 1)
- GBE1 (1,4-alpha-glucan branching enzyme 1)
- GNG12 (G protein subunit gamma 12)
- GPX1 (glutathione peroxidase 1)
- HMGCS2 (3-hydroxy-3-methylglutaryl-CoA synthase 2)
- HOXA5 (homeobox A5)
- ID1 (inhibitor of DNA binding 1)
- ID4 (inhibitor of DNA binding 4)
- IER3 (immediate early response 3)
- IGFBP4 (insulin like growth factor binding protein 4)
- IGFBP6 (insulin like growth factor binding protein 6)
- IGFBP7 (insulin like growth factor binding protein 7)
- JUN (Jun proto-oncogene, AP-1 transcription factor subunit)
- KCTD3 (potassium channel tetramerization domain containing 3)
- KRT7 (keratin 7)
- LAMB1 (laminin subunit beta 1)
- LGALS3BP (galectin 3 binding protein)
- LMNA (lamin A/C)
- MAMLD1 (mastermind like domain containing 1)
- MAP1B (microtubule associated protein 1B)
- MARCKS (myristoylated alanine rich protein kinase C substrate)
- MBNL1 (muscleblind like splicing regulator 1)
- MCM3 (minichromosome maintenance complex component 3)
- MLEC (malectin)
- MPO (myeloperoxidase)
- MYOF (myoferlin)
- NAV3 (neuron navigator 3)
- NEK7 (NIMA related kinase 7)
- NR2F1 (nuclear receptor subfamily 2 group F member 1)
- NR2F2 (nuclear receptor subfamily 2 group F member 2)
- NRP1 (neuropilin 1)
- NT5E (5'-nucleotidase ecto)
- OLFM4 (olfactomedin 4)
- PALLD (palladin, cytoskeletal associated protein)
- PCNA (proliferating cell nuclear antigen)
- PDGFD (platelet derived growth factor D)
- PHLDA1 (pleckstrin homology like domain family A member 1)
- PLPP3 (phospholipid phosphatase 3)
- PLSCR4 (phospholipid scramblase 4)
- PSD3 (pleckstrin and Sec7 domain containing 3)
- PTX3 (pentraxin 3)
- RASA1 (RAS p21 protein activator 1)
- RGS5 (regulator of G protein signaling 5)
- RHOBTB3 (Rho related BTB domain containing 3)
- RIN2 (Ras and Rab interactor 2)
- SEC23A (SEC23 homolog A, COPII component)
- SERPINE1 (serpin family E member 1)
- SLC25A37 (solute carrier family 25 member 37)
- SLK (STE20 like kinase)
- SMAD3 (SMAD family member 3)
- SOX11 (SRY-box transcription factor 11)
- SOX9 (SRY-box transcription factor 9)
- SPRY1 (sprouty RTK signaling antagonist 1)
- SPRY2 (sprouty RTK signaling antagonist 2)
- SPRY4 (sprouty RTK signaling antagonist 4)
- SRPX (sushi repeat containing protein X-linked)
- STK39 (serine/threonine kinase 39)
- SYNCRIP (synaptotagmin binding cytoplasmic RNA interacting protein)
- SYNJ2 (synaptojanin 2)
- SYNM (synemin)
- TGFBR2 (transforming growth factor beta receptor 2)
- TGM2 (transglutaminase 2)
- THBD (thrombomodulin)
- THBS1 (thrombospondin 1)
- TIMP3 (TIMP metallopeptidase inhibitor 3)
- TM4SF1 (transmembrane 4 L six family member 1)
- TMEM230 (transmembrane protein 230)
- TMEM47 (transmembrane protein 47)
- TMX4 (thioredoxin related transmembrane protein 4)
- TNFRSF21 (TNF receptor superfamily member 21)
- TSPAN5 (tetraspanin 5)
- WEE1 (WEE1 G2 checkpoint kinase)
- WWTR1 (WW domain containing transcription regulator 1)
- YWHAB (tyrosine 3-monooxygenase/tryptophan 5-monooxygenase activation protein beta)
- ZEB1 (zinc finger E-box binding homeobox 1)
- ZMIZ1 (zinc finger MIZ-type containing 1)
